MGS71 Human vastus lateralis epinephrine v untreated PMID 15126512
Homo sapiens, Enrichr library SysMyo Muscle Gene Sets

Study: PMID:15126512
Set type: genes differentially expressed in disease samples or models against controls
Resource: http://sys-myo.rhcloud.com/

Down-regulated or lower (379):
AACS ABLIM3 AC239802.1 ACAD8 ACADM ACAT1 ACSM5 ACSS2 ACVRL1 ADGRL2 AFAP1L1SNAP29 AIG1 AKIRIN2 AMOT ANAPC16 ANKH ANKRA2 ANKRD10 ANKRD40 ANKS4B ANO5 AP1S2 AP5M1 APLFPDE4DIP APOBEC2
AQP8 ARF1 ARFGEF3 ARHGAP8 ARLN ARMCX1 ASAH1 ASB12 ATAD1 ATG13 ATOSA ATP5F1B ATP6V1G1 AZI2 B3GAT2 BCL2L13 BHLHE41 BRIX1 BRMS1L BTF3L4 BX511012.2 C17orf75 C19orf12 C22orf39 C5orf24
CACHD1 CADPS CAMSAP1 CAP2 CAV1 CBFA2T2 CCDC47 CCSER2 CD36 CDH13 CEP70 CEP85 CFL2 CGRRF1 CHFR CHMP2B CHRNB4 CHTOP CLDND1 CLIC5 CLPTM1L CMC1 CNKSR2 CNNM4 CNPY1
CNST COBL COMMD8 COPS4 COQ5 CRLS1 CUL3 CUL4B CUTC CWC25 DDIT4 DDT DENND2C DEPP1 DEPTOR DGKD DGUOK DHRSX DHX40 DIP2C DNAJC19 DOK5 DOP1B DPF3 DPM1
DPP8 DUSP16 DVL2 DYNC1I2 EID1SLC44A1 EIF2B2 EIF4E3 EIF4G3 ELF2 EMCN ENTREP1 FAM114A2 FAM120AOS FAM168B FAM204A FAR2 FBXO22 FBXO5 FBXW11 FEM1A FNIP1 FUNDC2 GADD45GIP1 GBE1 GCOM1
GCSH GDPD5 GHITM GLRX5 GLS GNG5 GPR157 GTF3C6 HBP1 HMGN3 HNRNPR HR HSPB8 IAH1 IER5 IFT25 IGF1R IL13RA1 IL17D ILF2 INPP4A ITCH ITGB2 JAML KAT6A
KBTBD4 KCMF1 KCNQ3 KIF1B KLHL27 KLK3 LACTB LAMP2 LAMTOR3 LAMTOR5 LAPTM4B LETMD1 LHFPL6 LIFR LPCAT2 LRRC2 LRRC42 LRRC61 LTA4H LTN1 MACROH2A1 MAGI1 MAIP1 MARK1 MDFIC
MECR MED4 MEX3B MGST3 MICU2 MINDY2 MITF MKKS MKRN2 MOB1A MRAS MRPL53 MRPS10 MRPS30 MTHFD2 MTMR8 MTMR9 MTX2 MXI1 MYLIP MYOFQSOX2 NAA20 NAMPT NARS1 NCALD
NDFIP1 NELFA NFIA NINJ2 NIPSNAP3A NKX3-1 NMNAT3 NREP NUCKS1 OAZ1 OSER1 OTUD3 PABPC4 PAK1IP1 PAM PANK2 PCGF5 PDCL3 PDE7A PDZRN3 PEPD PER3 PFN2 PHF20 PHKB
PHYHD1 PI4KA PIGP PITHD1 PITX2 PKD1L1 PKIB PLEKHB2 PLGRKT PNRC2 POLR3E POPDC1 POPDC3 PPA2 PPARA PPIF PPM1A PPP1CB PPP1R1A PPP2CB PPP2R3A PRAG1 PRDX3 PRKAA1 PRR5-ARHGAP8
PTDSS1 QKI RAB21 RAB2A RAB7A RANBP9 RBFOX1 RBX1 RCOR3 RETREG1 RHOA RIC8A RIF1 RMP64 RNF126 RNF146 RNF170 RNF34 RNLS RP11-567M16.3 RPS8 RRP36 SATB1PROSER1 SBDS SC5D
SCO1 SDCCAG8 SEC31A SELENOS SFT2D1 SH3GLB1 SKP1 SLC12A2 SLC25A33 SLC30A1 SLC66A1LP SLC71A2 SLMAP SLX1A SLX1B SMAP1 SMARCE1 SMIM19 SMOC2 SNRPN SNURF SNX12 SNX3 SOX7 SPAG17
SPARC SPATS2L SPTY2D1 SQOR SRP14 SSH2 STRADB STRIP2 SYNGR1 SYNPO2 SYT6 TACC1 TADA2B TAMM41 TCAIM TDP2 TDRD6 TEF TENT4B TEX44 TFGDBNDD2 TFRC THRA TM2D1 TMBIM4
TMED8 TMEM132D TMEM143 TMEM168 TMEM230 TMEM245 TMEM50BPRR16 TMEM87A TMT1A TMX4 TNRC6B TOGARAM1 TOP6BL TP53TG1 TPGS2 TPM1 TRA2B TRIP12 TRMT10C TRMT6 TSEN15 TTC19 TTC5 TTN UBE2D2
UBE3A UBL3 UBLCP1 UBQLN1 UBR7 UFL1 UGP2 UQCRFS1 URI1 USP25 USP47 USP53 UTRN VBP1 VMA21 VMA22 VOPP1 VPS13C WDPCP WDR41 WDR82 XIAP XPNPEP3 ZCCHC24 ZDHHC7
ZKSCAN8 ZNF257 ZNF407 ZNF532
